Gene list: A549 MOCETINOSTAT 10NM 72H
Species: Homo sapiens
Database: Enrichr library Sciplex Drug Perturbation Signatures 2025
Set type: genes differentially expressed after treatment with a drug or compound
Resource: https://jaspar.elixir.no/

Up-regulated or higher (500):
DENND1A, BAIAP2L1, ARIH1, B4GALT1, UBE2B, HOMER2, DNAAF9, ERRFI1, FAM168B, CTNND1, ATXN3, TTC6, RPL18, GPC6, TCF25, CREB3L2, ZSWIM7, CD55, FCGBP, ALCAM, NFE2L2, TMEM165, NR4A2, SRSF11, KCNK1,
ZNF609, ARHGEF12, POC1B, BCAS3, BAG1, SQSTM1, EZR, RORA, NBAS, SLC38A9, RAVER2, GCNT2, PLEKHH2, SPRED2, SNAP25, AKT3, ABCC4, FGA, PTPN12, TNS3, SPRED1, FOXP1, RAB11FIP3, USP15, SLC20A2,
TXNRD1, PIKFYVE, TDG, NCOA6, KDM6A, ALDH3A2, RPL13A, SMURF1, NR4A3, RAB1A, KMT2E, CCDC91, PSMA5, OPTN, SPATS2, MAP3K14, ARHGEF28, NF1, SYAP1, EHBP1, NFAT5, ABLIM1, PTRH2, RPL37A, CNKSR2,
LRRFIP2, ATP1B3, MAGI2, SUPT6H, TTC21B, THOC2, PAIP2, PON2, ZFP36L2, PPP1R21, NOSTRIN, CUL3, SBF2, KDM5B, SIRT1, TMEM117, SLC7A11, ETNK1, SOX4, CCDC57, NOL10, ZNF721, TFPI, FBXO38, CMIP,
GNG12, PDK4, RUFY1, ARFGEF2, CNTNAP3, NEB, FAM53C, PRKAA2, RPS6KA3, RAP1B, HSPA9, RPH3AL, CFLAR, ITFG2, ZNF33A, GRB10, SOS2, SEC24D, SDHA, CUX1, HSPG2, RAB6A, UNKL, FOSL1, ZNF638,
ANK3, DUSP5, EML4, TIPARP, SNX1, NR1D2, USP34, RAB2A, ATP9A, SLC38A1, SYT17, MYO1D, WDFY2, CYTH3, TSC2, LRRK2, FILIP1, CREM, SLC12A2, NOP53, LRMDA, GNAQ, TANC2, CDK6, MCU,
XRN1, ATM, PPP1R13B, EVA1C, RDH10, YWHAQ, ETV4, PIGB, RPS11, CYP24A1, TTC7B, ELF3, ERN1, PTGS2, PAWR, SMOX, FNDC3B, ZCCHC7, ZNF280D, BTAF1, GCNT3, SP3, NCEH1, KCNK6, CNNM2,
HERC4, LIMCH1, ARF4, HECTD1, MYO9A, LYPLA1, PAPPA, CPLANE1, YWHAG, PPP4R3A, GOLM2, MAML3, DNM1, SKI, SUSD1, LNPEP, STK24, WAC, MGA, SH3RF1, ALDH2, RBM6, RNF38, TNFRSF10B, NRP2,
CAPN7, TRPC4AP, SCFD1, CP, DCAF6, LANCL1, NECTIN2, SMAD2, HIF1A, RPS27, GABARAPL1, EPS8, HLCS, YWHAZ, PTPRF, CPEB4, NPLOC4, PLPP3, DHX36, KIAA0319, PTK2, ENSA, NTN4, TLE4, SRSF4,
PTPRM, FBXL20, FAM107B, AXL, RBMS2, KLF7, OGA, KMT5B, GORASP2, TMTC2, DOCK5, GPRC5A, RERE, FYCO1, MAP3K9, PHF3, SERINC5, CSNK1A1, IQCJ-SCHIP1, TMOD3, AGO3, AREG, RIOK3, USP3, ELL2,
HDAC8, BICRAL, PSD3, DCP1A, SRP54, FARP2, ARHGAP22, CNTN1, BMPR1B, KLHL5, PDE8A, KLF12, RNASE3, USP36, KLF6, PDE8B, LRRC41, AVPI1, KIFC3, SLC23A1, MBTD1, GPD2, TASP1, GNB5, USP53,
AVIL, PDLIM5, LSM14A, CRIM1, MTUS1, MUC5B, VPS54, DDB2, TANK, SLC7A1, TM9SF3, RBM39, OGDH, TNFAIP2, CPSF7, ZFC3H1, TRAPPC9, ERC1, FCHSD2, PKP4, SESTD1, ITGB4, PRAG1, COL18A1, ABCC3,
OPHN1, PXMP2, RALGAPA1, TMEM41B, UBE2H, ABHD3, ARHGAP26, ETFA, CACNA1D, PDPR, KIF16B, ELOF1, LOC102724023, TMEM156, AKAP12, UNK, HDAC9, UNC5D, TTC39C, DIPK1A, TRA2A, KAZN, PLCB4, TIGAR, METTL16,
SECISBP2, TBCK, RUNX1, LRCH3, GARNL3, SLC7A5, CFH, ANXA11, AFF4, UGGT2, ARHGAP32, KIF13A, THSD7A, ATG14, RHPN2, PCED1B, CNOT11, TPM4, POLG2, PRKCSH, GOLGB1, TMC7, SMIM14, PHF20, KYNU,
RAD9A, SH2B1, DENND5B, MEF2D, ZBTB20, GFPT1, MVP, MARCHF7, P3H2, TBL1X, WSB1, ITGB1, RNF10, WDFY1, NOP58, RNF19A, LINGO2, AKAP13, RNASEH1, DSTN, RHOA, LIPH, FGB, ATE1, TOM1L1,
COL4A5, NSD1, EIF2S3, PHLPP1, OSBPL10, STX5, IGSF1, DNPEP, CAMK2D, NR4A1, GPCPD1, TRIP4, STIM1, FNDC3A, CTPS2, AGFG1, SKIL, HMGCS1, RAPGEF1, TSG101, FLVCR1, PDE1C, TTC28, LARP4, PDS5A,
APPBP2, LGR4, UBE3C, HNRNPL, RHOBTB1, SSH1, NUMBL, EGR1, SLC25A37, TCP11L1, MACROD2, BFAR, NUMB, RRBP1, THSD4, INTS4, EIF2S2, NINL, NRG1, HIP1, GULP1, PER2, LTBR, DSTYK, CREB1,
CDC42BPA, PLA2G4A, SPAG9, LDLRAD4, TBC1D8, KATNBL1, PLEKHA5, KCMF1, PTPRJ, PHYKPL, NFIA, LGSN, NT5C2, SLC16A4, BMPR2, MORF4L1, ANKRD11, CCNT1, RBPMS, SGMS1, IGF1R, SLPI, EPB41, ZBTB4, S100PBP,
FOSB, SMOC1, DNAJB14, BICC1, ZFHX3, ABR, PIBF1, HEATR5A, SUCLG2, CNTNAP3B, PTGR1, PHKA2, TPM1, ANKRD44, MON2, NCOA7, LPGAT1, FBXO28, PLAUR, IL13RA1, RIN2, PLEKHA8, TNS4, ALDH3B1, MUC5AC,
ECHDC2, SETBP1, HM13, SDCCAG8, RNF145, NBEA, RAPH1, TPT1, INPP4B, CYB5B, MTHFD1L, CNKSR3, MDM2, VRK2, GOSR1, FGG, SVIL, DSCAML1, PDE4D, CYP3A5, COP1, SERPINA2, CAMK2N1, HECW2, EIF4G3

Down-regulated or lower (500):
EXOC4, NCKAP1, SPATS2L, SSH2, PRKDC, SREBF1, PDCD4, PDSS2, PSMD1, BRIP1, SPIDR, CEP350, GALNT1, CDC73, MLEC, MTREX, PDIA4, PDCD6IP, TMEM65, UBC, IL6ST, VPS13B, NRIP1, MCM8, BDP1,
IMMP2L, CNOT4, IDH1, SETD2, KIF18B, UBE2D3, TRAM1, DCAKD, ADAM10, NOTCH3, AGL, PTPRS, RFX7, MAP1B, ATAD2, ADGRG6, SNX25, CKAP5, KTN1, DCAF7, CLU, KMT2A, MACF1, ASH1L, TOP1,
AHCYL1, ANP32B, DLGAP5, KIF21A, COA1, DHX8, EPHX1, RNF213, SCD, ACTR3, SNTB2, LIN52, AKR1C3, PROCR, RPS17, GCLC, AKR1C1, CST3, SLC35B4, CNNM1, GSPT1, DNAJC5, MCM4, ROCK1, MGST1,
EXT1, FAM168A, SMAD3, ANXA1, KIAA1958, ENO1, TM4SF18, S100A10, VPS72, TET3, TKT, TFAP2A, MEGF9, VPS13C, CEP128, PDIA6, MAST2, TUFM, POLA2, FAM222B, SPTBN1, AKR1B1, EMC10, LPAR1, BRCA2,
SCLT1, CRYBG3, ALG8, DIAPH1, DOCK10, ARHGAP42, GAPDH, SNRPB, IGF2BP1, ALDH3A1, ATL2, ACLY, MGST3, CBFB, LCLAT1, ICMT, ABHD12, NEBL, PICALM, FGD4, GCLM, PFKP, PARD3, GOLM1, IGF2BP3,
SUPT16H, CBX5, RTN4, HS2ST1, RNF43, AATF, MEGF8, NAA50, CSE1L, NUP214, DST, WDHD1, CLASP2, ABCC1, CMSS1, TNFRSF1A, FASN, CPSF6, GALNT10, TASOR2, C2CD3, DDX10, SEPTIN9, CDC27, RUFY2,
BRI3BP, PLEKHA6, LPIN1, YWHAE, SCAF11, EFNA5, POLA1, TAF3, H4C3, CYBA, CAPNS1, DHX34, CNOT6, KRT18, PYGB, AKR1C2, AP2S1, RNF103-CHMP3, CELF1, MIS18BP1, FAM120A, UBE2E2, MELK, PLEKHA7, RCOR1,
ENOX2, PDE10A, CEMIP2, POLE, PRSS23, CD151, KPNA2, PACSIN2, COX8A, NQO1, ANXA2, TUBA1B, NKTR, SMARCC1, TMTC3, KPNB1, CHD4, BSG, ACTN4, PRRC2C, ABTB3, WRN, PTMS, SUGP2, MEIS2,
CLIP1, KAT6B, MAP7, TPI1, DHDDS, PGRMC1, XPO4, RIC8B, PREPL, HSP90B1, ANLN, NUCKS1, RPL8, MED13L, TOP2A, WWTR1, KRT81, GANAB, PLAA, PBX3, NDUFAF2, PRPF40A, PPP6R3, PHKB, ECT2,
KIF11, RAD21, ASCC3, WDR62, ARHGAP5, SCARB1, EGFR, RABL6, BUB1, PLOD1, DNA2, WWOX, RBBP8, NRCAM, PRDX1, TUBB4B, NEIL3, SLC25A12, RPL5, REPS1, TSPAN4, DIAPH3, CENPF, FADS2, AFG2A,
ABTB2, AGMO, ABL2, MKI67, UBE2R2, RCAN3, PRC1, SGO2, EFTUD2, RDX, CALR, SCAPER, SIK3, KDELR1, UBASH3B, PA2G4, UGDH, RNGTT, KRT7, RBM15, AHNAK2, FANCI, RPS2, VTI1A, VMP1,
MYO1E, SMIM44, NCAPG2, HDGF, ATP11C, HECW1, TGOLN2, SRGAP1, RASA2, ANO6, HSP90AB1, LDHA, ZSWIM6, GNPDA1, BRCA1, MELTF, HAVCR1, S100A4, TUBB, HACD3, MYO10, ZFAND3, ARHGAP11B, CYRIB, FAF1,
SMC3, PHIP, ALDH1A1, SLC1A5, NPAS2, JMJD1C, CLPTM1, RBFOX3, CENPP, TUBA1C, NHSL1, ARHGDIA, LAMC1, UBB, ACACA, KNTC1, CERT1, CENPK, SLF1, SET, ZC3H13, OTUB1, EIF4G1, RPL23, TBC1D4,
RAB10, RPL19, CLINT1, INF2, POLR1A, TNRC6A, TRIO, GXYLT1, MAVS, LIN9, TIMP1, TAPBP, FBXL18, CLPX, ZNF236, TMPO, ITPK1, MRPS34, RTN3, AKR1B10, YWHAB, RNF216, PKM, CKAP4, UBTF,
MTHFD1, CHORDC1, CHST11, CRK, MLLT10, ASPM, PRRC2B, MUSK, PLD5, MTDH, KIF1B, NEO1, FRMD5, GLG1, COG4, SMC1A, APRT, GATAD2B, THADA, DYNC1H1, EIF5AL1, SLC2A6, FUS, CEACAM6, BAZ1B,
CAVIN1, SIK2, KIF20B, VGLL4, SPPL2A, RANBP2, PPP1R9A, TPM2, RPL35, B4GALT5, CCDC47, HSF1, CUEDC1, NLN, PAPOLA, BPTF, STAT3, CHCHD3, CHD8, AAK1, SMC4, PACS1, KIF18A, ABCC2, SPECC1,
GPX2, ZRANB3, FARS2, SLC39A11, HELLS, PDZD8, FANCA, UBA2, CPNE4, FTL, CSNK2A2, TOMM40, FLNA, MICU1, PDE3A, ARL4C, CEP170, HIPK2, ANKFY1, SLC3A2, IWS1, E2F3, SERBP1, MYO19, IQGAP1,
POLR2L, PALLD, GSTP1, HSPD1, SNRNP200, SHTN1, TPX2, RBL1, MMS22L, NFIB, SLC6A6, ERMP1, ROCK2, ARHGAP35, PROC, POTEF, PLEC, PIR, PCNX2, LMAN1, MSI2, CYFIP1, PARN, MRPL13, VDAC1,
ZNF367, ANAPC11, XPO1, LARS1, PHGDH, PTGES3, NTRK3, BBX, HNRNPU, TMEM120B, MYOF, ASAP1, LOC112694756, BLTP2, CHD7, SYNJ2, PFN1, DHRS3, UCK2, AUTS2, TANGO6, SMG1, FLNB, ADCY9, RAD51B,
TMEM135, IARS1, TNRC18, VPS53, COMMD10, CTSD, KIF14, TEAD1, SLCO3A1, TXN2, KANSL1, SNRPA, UIMC1, UBL4A, ZNF518A, PPIG, ECE1, RTTN, HSP90AA1, KRT8, COX6A1, MPHOSPH9, RPL30, CPLX2, NCOR2
